# SLC9A8

Organism: Homo sapiens
Source: CM4AI KOLF21J CRISPRi Gene Perturbation Atlas, Harmonizome

Up-regulated genes (247):
CHIT1, TEAD2, RAD54B, KIAA0319, TBC1D10C, BMX, SMCO3, INSL6, CXCL1, CX3CR1, PRRX1, EHD3, CEACAM20, DEFB134, R3HDM2, OXGR1, CASP5, CRLF2, H3C13, NFILZ, PTK6, TTLL9, TSPAN32, GDNF, MPI,
B4GALNT2, RAG2, PPBP, IGIP, ARHGAP26, TREML1, CPNE5, CERKL, PDE6C, COL20A1, SERPINE3, IMPG1, ABCC9, CYP4A11, LRRC38, RAB6B, SLC6A3, SP140, MICB, ANXA9, CFAP97D2, TMEM275, PDE6A, IL16, PRR18,
GMFG, PAX5, CLDN16, KCNJ16, HNF1A, HTR3E, VAX2, FAM117A, CAPN9, MUCL3, PLGLB1, PRG4, AQP3, TNFSF10, NHLH1, TBATA, CEBPG, P2RX7, DCST2, BBS5, PPP2R5E, CHN2, TRIM74, TLR7, AKR1D1,
SPDEF, ARK2C, ASIC3, BBS7, NRSN1, WNK1, LAMA4, LRRC24, CCDC15, SAA4, PGM5, IDI2, CEP126, POU3F2, PCDHB13, HLA-DPA1, SCCPDH, DDX4, PTGER1, SIGLEC9, PRAF2, TAS2R31, PCDHGB5, SERPINA10, UAP1,
IL17B, TMTC2, SAA1, CNTF, BAIAP3, MYL10, DHH, SETMAR, REELD1, SPDYC, GNG14, AQP7, GLRA1, SLFNL1, HNF4A, ITGB7, TUBAL3, ACKR3, C2CD4D, SLC20A2, NCR3LG1, PRG2, TXLNB, GBP4, TSKS,
UCP1, MYOM3, FARP2, LHFPL1, IL23R, GRIN1, KCNA5, DOK7, CHRM4, MMP1, SPAAR, USO1, SCYL2, CWC25, KIF4A, NUTM2D, SCML1, SNTN, RRP12, IL5, DKK1, MYZAP, NDST3, GMNC, VHL,
CAPSL, USP12, CARD14, STAT6, CYP11A1, TAL2, RPL3L, BCL2L15, SLC25A41, RTF2, APOBEC3H, FAM229A, STPG3, SERPINC1, NGDN, B4GAT1, GPR52, ZP1, SLFN12L, ST8SIA4, MMRN1, C1orf74, POU2AF1, BTBD2, LMNTD1,
ASCL5, NPNT, SYNGR2, EFHD1, CES3, TCF21, IL23A, TACR2, WFDC6, CLEC4A, BMP8B, FMO2, CPLX4, TBC1D28, TRIM55, MIS18BP1, BCL9, SLC35E1, OR51S1, CHRDL2, INHBB, SGPP1, ACKR2, DHX40, MESP1,
TBX20, PRAP1, ASNSD1, TOMM20L, BMP3, SCLY, OOSP3, RFX3, SLC5A8, ARG1, TIGD2, FER1L6, GBP2, CIST1, TBC1D5, MAP3K7CL, RPL37A, PTPRQ, MATCAP2, CD248, ALDOB, ANKRD30B, GAS2L2, SHISA7, TRDMT1,
KRT77, SPATA9, SPAG6, FAM177B, PRSS22, DNAI2, FAM135A, SYCP2, CXCR5, UGT1A8, NRGN, KCNE2, TP53AIP1, OSR1, TPPP, ANKRA2, LGR5, SMPD1, PCARE, RTBDN, ZNF345, ZNF804A
